Set: thiamine rattus norvegicus gpl2896 gse19292 chdir
Species: Rattus norvegicus
Database: Enrichr library Drug Perturbations from GEO 2014
Study: GSE19292
Set type: genes differentially expressed after treatment with a drug or compound
Resource: http://www.ncbi.nlm.nih.gov/geo/

Up-regulated or higher (712):
Acot4 Slc25a27 Smarcal1 F10 Slfn3 Ctnnb1 Cdh7 VMN1R16 Cpt1a Paip2b Slc25a42 C1qtnf4 FTHL17 Flrt1 Spatc1 Nedd8 Scand1 Dynll2 1500009L16RIK Trmt10c Fbxl5 Ffar4 Rnf113a1 Akirin1 Nsa2
R3hdm2 Gpd1 Ubl3 Timd2 Map1lc3b Ppp1r10 Afm Acox1 Echdc1 Atp23 Sirt4 HIST1H4B 6720489N17RIK Cys1 Masp2 Golga5 Rhoxf2b BC005624 Daglb Ces1e Por Nfasc Slc10a1 Kiaa0825 Npw
Cnot6l B4galnt1 D130084N16RIK Acaa1b Gstt2 Tdp1 Abhd17a Itm2c Rtp3 Cyp2a2 Stard9 Ctsw D6ERTD47E Igf2 Kiaa0319l Rnf186 Apoa4 C1qc GUCA1C OLFR136 Kyat3 Rpl14 Aldh2 Klc4 Per2
Akr1c3 Derl2 Clec9a Cyp3a18 9430078G10RIK 4933433G08RIK Eif5 Foxl1 Ppp6r2 Atp11a LOC100861668 Asns Kcnh2 KIAA0195 Sstr3 Lhx2 Gpr173 Zfp212 LOC100996902 Map7d2 Pnpla7 LOC100129380 Cdkn1a Amacr ZNF517
Aldh6a1 Fastkd2 Rps7 Ermn Apoc1 Prodh1 Hoxa9 Sypl1 Rpl9 Gon4l Tekt3 Ephb6 Tyrobp Ppa1 Dnmt3b Gldc Cacna1c Ehf RAB1 Gdap1l1 Xrra1 Slc37a4 Zhx2 Sult2a6 Colgalt1
Zfp300 Hspb1 Aldh9a1 Cxcl2 Polr3c Clec4d Trim44 TCL1B2 4930532J02RIK Nudt5 Irf3 Fgf23 Nat8 Rprd2 Slc2a4 Pof1b 2310002L09RIK Uba6 Etnk2 Tomm7 Gpat4 Mgst1 Myo3a USP6 Cpz
Hba-a3 Gabarap Lrig3 Or4a68 Kif3a MAPT-AS1 CSF2RB2 Zfpm1 Apon Hspa5 Pvalb Sult1c3 LOC100909694 Pdpk1 Sgk3 Nedd9 Slco1b2 HLA-DQB1 Ywhae Dtna Pigr Sncaip Slc25a22 Muc1
Hprt1 Ghr Gne Rtca Sqstm1 Atg2a GM20459 Slc45a4 Pde4d AU015253 Tmem176b Slc31a1 Itm2b Rps26 Spg11 Cdc42bpg Mlec GM106 LOC100996425 Krt76 Phf3 Sod1 Trip12 Thrb Paqr8
Col18a1 Tm4sf4 Tmcc2 Clcn3 Sf3b2 Cd274 Wdr72 Mcm3ap 4930524O08RIK LINC00410 Mphosph10 Sult1e1 Rab17 Lrrc28 Cpt1c Magi2 Rab7b Lmbrd1 CST2 Nsun3 Atp6v0c Farp1 Cyp2c11 Tsc22d4 C22ORF34
Gpx4 Dhx33 Btn3a2 ANKRD20A11P Atp1b3 1700025K04RIK OLFR1312 Cidec Rtraf ZNF331 Rab11b A630023A22RIK Ccl7 Zc3h10 LOC100508120 Cul3 C18ORF62 Rab7a Qtrt2 Rnf14 Cox5b Ociad1 Adra2b Gpr137b Supt16h
Opn4 Tnfrsf11a Slc9b1 Slc38a2 Jph2 A030011A13RIK Eapp Lrguk Tinagl1 Ngfr Ccl12 Rraga Ints11 Acss2 Aif1 Cldn18 Acaa2 Speg Fam120a Asah1 Erich3 CEACAM21 Ctsl Mrpl28
A330069E16RIK Mtdh Myoz3 Septin11 Atf3 Nudcd1 Gpld1 Snx4 Ndfip1 C1qa Oas1h Dram1 Brca1 Igf1 Entpd2 ANG4 Atp5mc2 Cd109 IL8 Acsl1 Ankrd24 Atp5f1b Tcp1 Enoph1 LOC100130468
Atp2b2 H2-M2 GM6329 F9 Defb38 Dio3os GUSBP11 Gpr174 Banp Suv39h2 Rsrp1 4931414P19RIK LOC100507224 Slc3a2 Prkaa2 Nkx2-4 Opcml Zscan12 Tecpr1 Abcc1 Gm3045l Ramp2 Ppp6c Hamp D130051D11RIK
Actrt3 C9 Comt Uox Tead1 Mphosph6 St3gal5 Tbrg4 Kif6 Gulo CCL15 Hoxc6 Slc28a1 Slc4a9 Mansc1 Ube2d3 Vdac3 OVCH1 Decr2 Marchf6 Zfp36l1 Morc2 Arap2 Utp3 Tssk4
1810058N15RIK Tmem59l Gclm Mei1 Cyp3a23-3a1 Plagl2 Saa4 Slc17a5 Smarce1 Kcna7 Pck1 Apba1 Litaf GM12359 Tlr8 Kif11 Cyp19a1 Rgs14 Klf10 Lrrc41 Nceh1 Cyth1 Rnf135 Medag Ak3
LOC283587 Mpc1 IGKV5-43 G6pc1 Ppp6r3 GM9777 Hagh ZNF385A Serpina6 Spesp1 Adh5 Nynrin Cyp46a1 Spin2a ZNF562 Cyp2e1 Cyp4a3 Sstr1 Ddx1 Trit1 Ehhadh LOC730020 ZNF560 Psmc4 4930453N24RIK
Rasl11b Cpq Cyp2d1 Atp6v1d Smarcad1 Serpinb5 Agmo GM128 ZNF37BP Jagn1 Slc17a9 Phf7 SLCO1A2 Gpt Mkrn1 Abhd1 Srcap Gpt2 Sec14l2 Cdca7l Vangl1 Naip6 Fbxo4 Lsm14a Krtap9-1
Shisa5 Akr1c14 Acsl4 Neil1 Ptpn11 Rho C4bpb Ccdc117 GM19738 Gpc6 Nacad Slc27a5 Mfap3 LOC286184 AU022793 Esrp1 Fah Fdps 1810059H22RIK Sftpc Lipa Pik3c2a Mmp9 Stk40 Psap
GM7967 Prdx6 Syce2 Ralgps1 Slc38a4 Plg Serpinb12 KGFLP2 A1I3 Sptssb TCP10 Sephs2 Ttc23 Hook1 Otx2 Filip1l Rcan1 Pax9 Stac3 Slc29a4 Hexa Map3k11 Sypl2 Itprip Fh
1190003J15RIK Osbpl9 Slc25a53 Ahcy Tmem26 LOC100912222 Ces1f Rprml Rab3ip Adamtsl3 2010106G01RIK Lingo4 Traf1 Prpf6 Tmem44 1700061F12RIK Intu 1700029F09RIK Atl2 Magi1 Tmsb4x Smc6 Prss41 Icam5 3110004L20RIK
Vtn Cfdp1 Txndc17 Grpel1 Dek Fmo1 Dcx Dcaf5 Fgd2 Psmc2 Styxl2 Msmo1 Cyp2c13 Zbtb2 Kirrel3 Rdx Gbp2 Cdk7 Abcd4 Tmod2 Plekhg1 WDR85 Dnase1l3 Tapt1 Hsd17b11
Twf1 AIM1 Rpl10 Lrrfip1 Lyzl6 Nme2 Lpin1 Dhx9 Csf3 Gzmbl3 Cped1 LOC100507150 LOC389033 Iah1 Kcnh4 Selenbp1 Lamp2 2310069G16RIK Obscn Pde4dip Mastl Camkmt Coq6 LP_1140 Trhde
Cacng5 Igfbp3 Sbk1 RPL37P3 Rbm8a Pde3b Cep152 Stambp Rnh1 Nucleolin Acsm3 Kif2b Ccdc83 Gabre Degs1 Inpp5d 4930519N06RIK Ubxn2b Nsfl1c TBC1D28 Ifi30 Amhr2 Tecr Gpm6a Kif13a
Csad Cideb Sec31b Cxcl9 Lrp2 Ncoa5 Spata3 Ece1 Elmo2 Secisbp2l SNX29P2 Atg4c Whamm Arhgap29 Asgr1 Ptges2 Gtf3c3 Pitpnb Doxl2 Ankrd40 Zcchc9 Tc2n Alpk1 C5ORF34 ZNF599
Man2a2 Epb41l4a Txndc11 Sh2d3c 2700090O03RIK Tmf1 Abcc3 TCP10L Ly6e Hrg Pdlim7 Sbno1 LOC679216 Tmem129 Tfg Rad50 S100pbp Ppp2ca OLFR1499 Ephx1 Wwc3 3110052M02RIK Sprr4 Sik1 Pebp1
Dpm1 Gbe1 Rps18 Id3 Rpl10-ps13 Eprs1 Cdc42 Hsp90ab1 Lyrm7 2310061C15RIK Eri2 Creg1 Ttc32 Ly6al Cep250 Hmgcr Got1 Scgb3a2 Cdk14 AU022531 Crp Slc16a3 Smim14 Ndufa6
Cdk13 Dpagt1 Ugt1a8 Ap1m2 Herpud1 Slc25a30 Zdhhc8 Klf9 Atoh7 RGD1559600 Tbc1d15 Lyst Ambp Cops2 Retsat Vcan Phyh Tat Cct3 4930507A01RIK Itga9 Maf1 Serinc3 Elac1 Gabarapl1
OLFR868 Alkbh5 Cmas Pcyox1 Pgk1 Mug1 Slc27a2 Ccl6 Evi2b Mug6 Terf1 St7l Rph3a Hsd17b2 LOC100506054 C2 Ranbp10 Ccdc107 Pfn1 Aldob Sar1b OLFR267 Ptgs2 Pts Tube1
HIST1H4F Nomo1 Phox2b Sptssa Tpp1 Cpt2 Dcxr Klf1 Sec23b Cyb5a Cxcl15 Slc30a6 LOC400128 Acoxl Cnn3
